Gene set: 28d RGZ
Species: Rattus norvegicus
Database: Enrichr library TG GATES 2020
Set type: genes differentially expressed in rat or human cells and tissues after a compound
Resource: https://toxico.nibiohn.go.jp/english/

Genes (144):
- Cavin3 (caveolae associated protein 3)
- Obp3 (alpha-2u globulin PGCL4)
- Ier5 (immediate early response 5)
- Hsdl2 (hydroxysteroid dehydrogenase like 2)
- Me1 (malic enzyme 1)
- Plekhb1 (pleckstrin homology domain containing B1)
- Rhof (ras homolog family member F, filopodia associated)
- Slc4a4 (solute carrier family 4 member 4)
- Cd8a (CD8 subunit alpha)
- Slc25a12 (solute carrier family 25 member 12)
- Nusap1 (nucleolar and spindle associated protein 1)
- Slc25a15 (solute carrier family 25 member 15)
- Ssx2ip (SSX family member 2 interacting protein)
- Cyp4a1 (cytochrome P450, family 4, subfamily a, polypeptide 1)
- Cidea (cell death-inducing DFFA-like effector a)
- Miox (myo-inositol oxygenase)
- Dact2 (dishevelled-binding antagonist of beta-catenin 2)
- Trim36 (tripartite motif-containing 36)
- Sugct (succinylCoA:glutarate-CoA transferase)
- Pdzph1 (PDZ and pleckstrin homology domains 1)
- Ddx60 (DEXD/H-box helicase 60)
- Gcdh (glutaryl-CoA dehydrogenase)
- Pclaf (PCNA clamp associated factor)
- RT1-T24-4 (RT1 class I, locus T24, gene 4)
- Fgf21 (fibroblast growth factor 21)
- Slc46a1 (solute carrier family 46 member 1)
- Spin2b (spindlin family member 2B)
- R3hdm2 (R3H domain containing 2)
- Nr1i3 (nuclear receptor subfamily 1, group I, member 3)
- Rtn4 (reticulon 4)
- Retsat (retinol saturase)
- Fzd4 (frizzled class receptor 4)
- Bhlha15 (basic helix-loop-helix family, member a15)
- Clmb (calcimembrin)
- Nfil3 (nuclear factor, interleukin 3 regulated)
- Hyal3 (hyaluronidase 3)
- Twnk (twinkle mtDNA helicase)
- Adamts5 (ADAM metallopeptidase with thrombospondin type 1 motif, 5)
- Zdhhc23 (zDHHC palmitoyltransferase 23)
- Nr3c1 (nuclear receptor subfamily 3, group C, member 1)
- Aig1 (androgen-induced 1)
- Fabp4 (fatty acid binding protein 4)
- Cux2 (cut-like homeobox 2)
- Aldh1a1 (aldehyde dehydrogenase 1 family, member A1)
- Chchd6 (coiled-coil-helix-coiled-coil-helix domain containing 6)
- Plxnb1 (plexin B1)
- Lpin2 (lipin 2)
- Inhba (inhibin subunit beta A)
- Cdk1 (cyclin-dependent kinase 1)
- Epcam (epithelial cell adhesion molecule)
- Spink1 (serine peptidase inhibitor, Kazal type 1)
- Eci1 (enoyl-CoA delta isomerase 1)
- Rt1-ec2 (RT1 class Ib, locus EC2)
- Paqr9 (progestin and adipoQ receptor family member 9)
- Spsb4 (splA/ryanodine receptor domain and SOCS box containing 4)
- Slc1a2 (solute carrier family 1 member 2)
- Rprm (reprimo, TP53 dependent G2 arrest mediator homolog)
- Pcdh18 (protocadherin 18)
- Nfyb (nuclear transcription factor Y subunit beta)
- LOC100912602
- Anxa3 (annexin A3)
- Ugt2b34l1 (UDP glucuronosyltransferase 2 family, polypeptide B34 like 1)
- Top2a (DNA topoisomerase II alpha)
- Crat (carnitine O-acetyltransferase)
- Pklr (pyruvate kinase L/R)
- Cds2 (CDP-diacylglycerol synthase 2)
- Vnn1 (vanin 1)
- Pkib (cAMP-dependent protein kinase inhibitor beta)
- Gsta3 (glutathione S-transferase alpha 3)
- Cdc20 (cell division cycle 20)
- RT1-CE1 (RT1 class I, locus1)
- Msl3l2 (male-specific lethal 3-like 2)
- Decr2 (2,4-dienoyl-CoA reductase 2)
- Bhlhe40 (basic helix-loop-helix family, member e40)
- Cd74 (CD74 molecule)
- Ltbp1 (latent transforming growth factor beta binding protein 1)
- Ech1 (enoyl-CoA hydratase 1)
- RT1-CE5 (RT1 class I, locus CE5)
- Tram1 (translocation associated membrane protein 1)
- Pex11a (peroxisomal biogenesis factor 11 alpha)
- Cyp4a3 (cytochrome P450, family 4, subfamily a, polypeptide 3)
- Akr1b15 (aldo-keto reductase family 1 member B15)
- RT1-Ba (RT1 class II, locus Ba)
- Zeb2 (zinc finger E-box binding homeobox 2)
- Rcan1 (regulator of calcineurin 1)
- Qtman (queuosine-tRNA mannosyltransferase)
- Extl1 (exostosin-like glycosyltransferase 1)
- B3gnt2 (UDP-GlcNAc:betaGal beta-1,3-N-acetylglucosaminyltransferase 2)
- Apoa4 (apolipoprotein A4)
- Stac3 (SH3 and cysteine rich domain 3)
- Abcc3 (ATP binding cassette subfamily C member 3)
- Lrp3 (LDL receptor related protein 3)
- Spmip11 (sperm microtubule inner protein 11)
- P2ry2 (purinergic receptor P2Y2)
- Adora1 (adenosine A1 receptor)
- Ehhadh (enoyl-CoA hydratase and 3-hydroxyacyl CoA dehydrogenase)
- Elapor1 (endosome-lysosome associated apoptosis and autophagy regulator 1)
- Fbxo46 (F-box protein 46)
- Hadhb (hydroxyacyl-CoA dehydrogenase trifunctional multienzyme complex subunit beta)
- Rtn4rl2 (reticulon 4 receptor-like 2)
- Ccnb2 (cyclin B2)
- Ube2b (ubiquitin-conjugating enzyme E2B)
- Ccnb1 (cyclin B1)
- ALDR5
- Kif20a (kinesin family member 20A)
- Cyp2j4 (cytochrome P450, family 2, subfamily j, polypeptide 4)
- Serpina7 (serpin family A member 7)
- Enc1 (ectodermal-neural cortex 1)
- Crot (carnitine O-octanoyltransferase)
- LOC501038
- Bbs2 (Bardet-Biedl syndrome 2)
- St6galnac4 (ST6 N-acetylgalactosaminide alpha-2,6-sialyltransferase 4)
- Abhd2 (abhydrolase domain containing 2, acylglycerol lipase)
- Acot2 (acyl-CoA thioesterase 2)
- Gbgt1 (globoside alpha-1,3-N-acetylgalactosaminyltransferase 1 (FORS blood group))
- Echdc1 (ethylmalonyl-CoA decarboxylase 1)
- Slco1a6 (solute carrier organic anion transporter family, member 1a6)
- Hdc (histidine decarboxylase)
- Decr1 (2,4-dienoyl-CoA reductase 1)
- Hsph1 (heat shock protein family H (Hsp110) member 1)
- Fmo5 (flavin containing dimethylaniline monoxygenase 5)
- RT1-Db1 (RT1 class II, locus Db1)
- Atf5 (activating transcription factor 5)
- Mpzl2 (myelin protein zero-like 2)
- Inhbe (inhibin subunit beta E)
- Crybg2 (crystallin beta-gamma domain containing 2)
- Gfra1 (GDNF family receptor alpha 1)
- Sesn1 (sestrin 1)
- Nqo1 (NAD(P)H quinone dehydrogenase 1)
- Cdkn3 (cyclin-dependent kinase inhibitor 3)
- S1pr2 (sphingosine-1-phosphate receptor 2)
- Trim47 (tripartite motif-containing 47)
- Slco1a4 (solute carrier organic anion transporter family, member 1a4)
- Ifit1 (interferon-induced protein with tetratricopeptide repeats 1)
- Vwa8 (von Willebrand factor A domain containing 8)
- Galnt1 (polypeptide N-acetylgalactosaminyltransferase 1)
- Adig (adipogenin)
- Aldh1b1 (aldehyde dehydrogenase 1 family, member B1)
- Glyatl2 (glycine-N-acyltransferase-like 2)
- Ablim3 (actin binding LIM protein family, member 3)
- Ccna2 (cyclin A2)
- Crem (cAMP responsive element modulator)
- Atp1b1 (ATPase Na+/K+ transporting subunit beta 1)
- Ndufaf1 (NADH:ubiquinone oxidoreductase complex assembly factor 1)
